Organism: Homo sapiens
Source: Enrichr library LINCS L1000 Chem Pert Consensus Sigs
Set type: genes differentially expressed after treatment with a drug or compound
Resource: https://maayanlab.cloud/sigcom-lincs/#/Download

Up-regulated or higher (244):
ACSM3, ADH6, ADK, AFM, AHSG, ALB, ALDH1B1, ALDH1L1, ALDH3A2, ALDH4A1, ALDH6A1, ALDOA, AMBP, ANGPTL3, APOA2, APOBEC3B, APOH, APOM, APPBP2, ARG1, ATF3, ATF4, ATG7, ATP13A3, ATP6V0E2,
AZU1, BACE2, BPI, BRINP3, BTG1, C1RL, C9, CACNA1A, CADM1, CALM3, CALR, CCL20, CD302, CD74, CD96, CD99, CDH1, CEACAM8, CEP57, CES1, CHI3L1, CKB, CLC, CLDN4, CLEC5A,
CLIC4, CLN5, COBLL1, COL4A5, COX17, CPA3, CPB2, CPM, CRABP2, CSRP1, CTH, CXCL10, CXCL9, CYP2E1, DACT1, DAP, DAZAP2, DCAF10, DCP2, DEFA4, DIO1, DNAJB1, DNAJC12, DSP, DUSP2,
DUSP6, EHBP1, EIF1AY, EMX2, EPB41L4B, EREG, EXOSC4, EXPH5, EYA2, FAM13A, FBP1, FBXO11, FBXW2, FCER1A, FCN1, FEZ1, FST, FTH1, GADD45B, GATA3, GATM, GC, GCHFR, GCLC, GGA1,
GGT1, GLDC, GSTM3, HLF, HPR, HSD17B6, IGFBP2, IL17RB, IL32, IMPACT, IPO13, IRAK3, IRF6, ISG15, ITK, ITM2A, KCNMA1, KDM5D, KLF9, KLK11, KYNU, LCN2, LECT2, LEPR, LGALS1,
LTF, MAGEA12, MAGEA3, MAGEA6, MAL, MAP7, MGAM, MKNK1, MMP9, MPO, MREG, MS4A3, MXI1, MYBL1, MYL6, MYRIP, NAMPT, NDP, NDRG1, NDRG2, NDUFS6, NME4, NRN1, NRSN2, NUCB1,
NUP85, NUPR1, ORM1, PAH, PARP8, PBLD, PCP4, PCSK1, PDE8B, PDZRN3, PEA15, PITPNC1, PLA2G4A, PLSCR3, POLE3, POLR2I, PPM1H, PRAME, PRG2, PRPF4, PRR15L, PRSS21, PRUNE1, PRUNE2, PSTPIP2,
PVALB, QPCT, QPRT, RAB11FIP2, RAB6A, RAD23B, RADX, RHOBTB3, RPS4Y1, S100A12, S100A8, S100A9, SAMSN1, SAR1A, SC5D, SDC4, SERPINA4, SERPINA6, SERPINB2, SERPIND1, SH3GL2, SHMT2, SINHCAF, SLC1A3, SLC25A13,
SLC2A3, SLC2A4RG, SLC38A4, SLC39A4, SLC39A8, SLC47A1, SLC75A1, SLCO1B3, SOCS2, SORBS2, SORD, SORL1, SORT1, SSBP3, STAP1, STAT4, STC2, STK38L, STXBP2, STYXL1, SYK, TACSTD2, TENM1, TFR2, TFRC,
TIMP3, TKTL1, TLN1, TNFRSF11B, TPI1, TPSAB1, TPSB2, UBE3C, UGT2B15, UGT2B17, UGT2B4, VEGFA, VNN1, VTCN1, WFDC1, WNT5A, YEATS4, YWHAZ, ZIC1

Down-regulated or lower (245):
SPARC, FA2H, ANPEP, DAXX, EZR, TM4SF1, FBXW12, PRKCD, MYLK, CFD, DHCR24, CHGB, IP6K2, PRR11, OXA1L, BIN1, ZNF423, TSPAN3, MZT2A, PCM1, FCGBP, CPVL, STARD7, TLE4, RELB,
RET, TAOK1, MUC5B, IARS2, SMAD3, RPS27L, TRIM22, CD36, FUT8, HAUS2, STMN2, GAS1, CXCL14, CCND1, ADGRG2, SFRP1, LAMA4, DTX4, NCK1, FNBP1L, PLK2, HHEX, SOX11, TPBG, CXCL1,
ZNF160, CALCRL, SLC35G2, RRAGC, PADI2, AKR1B10, POLR1B, CASP2, CNDP2, ZBED5, KIF2A, CASP7, PPP2CB, AIM2, SFPQ, FABP4, VWF, TMEM70, CYTL1, CXCL8, NR2F6, EFNB2, DMBT1, PLA2G2A, MDK,
RSAD2, CTSE, HSD17B7, AKR1B1, RAPGEF2, OASL, EFEMP1, FGFR1, EPS8L3, ZNF721, DPYSL2, TESC, CLDN15, GJA1, ADRA2A, NAA15, ELK3, COL18A1, TUBB2B, FKBP1B, DLK1, MTUS1, SELENOP, ZFHX4, TRIM29,
JAM3, SLC12A2, TMSB15A, PUDP, TAGLN, SCG2, PFKFB3, PLAC8, PARD3, PFDN4, CEACAM5, LOXL2, ZNF91, NFAT5, C1QB, OAS1, DIP2A, LY96, MAP4K4, HBB, CDC20, MSANTD2, CTSL, AKAP8L, PLN,
KIF5C, PNMA2, FLRT3, HSD17B2, PSMD2, GULP1, PIEZO2, INHBB, SH2B2, ASXL2, HOXC6, PELI1, TRIM36, LST1, MSL1, BBX, RGS4, WSB1, MUC5AC, ATP10B, MYH11, CEP350, CNOT4, AKAP12, TNFSF10,
ARHGEF10, KLF10, CDKN1A, HLA-DOB, TXNDC9, TSPAN8, LSM5, TAC1, SEMA6A, HLA-DMA, PF4, NPTX2, F13A1, CANT1, SV2C, TXNL1, DNAJA3, CHST15, CLIC5, RUFY3, RARRES1, ABLIM1, FABP5, ZEB1, RGS5,
HLX, SPOCK1, TM4SF4, PSMD13, EPHA2, IKZF1, ZNF586, PDZK1IP1, BMI1, BTNL8, GPX1, MSN, KDM6A, C7, HSPH1, LRRC17, SPARCL1, LXN, CD55, LGALS4, CAVIN3, DST, PTPRN2, PRKAR2B, ALDH1A3,
TPRKB, CST1, GRK5, PLSCR4, DAPK1, KRT20, PROM1, PCNA, PIP, LIMS1, MCUR1, LYVE1, TMEM131, TXNIP, LAMP5, EIF5A, DBN1, MAGED1, FOLR2, EGR3, GOLM1, ALOX5, TUBB2A, LTB, STK39,
AGTR1, CAST, CCN2, RAB11FIP1, SEC14L1, PLEC, SOBP, F2RL1, GCNT3, FGF9, IFRD2, FBXO21, NNMT, NPIPB3, ANKRD11, FEZ2, TACC2, CX3CR1, ATP8B1, IMPDH2

Gene list: SA-1457945
